Organism: Homo sapiens
Source: Harmonizome dataset CMAP Signatures of Differentially Expressed Genes for Small Molecules
Set type: small molecule perturbation
Association: gene-small molecule associations by differential expression of gene following small molecule perturbation
Measurement: gene expression by microarray

Increased expression (100):
- ACAN (aggrecan)
- ADRA1A (adrenoceptor alpha 1A)
- ANXA2P1 (annexin A2 pseudogene 1)
- ARHGAP28 (Rho GTPase activating protein 28)
- BMP8A (bone morphogenetic protein 8a)
- C3orf36 (chromosome 3 putative open reading frame 36)
- CARD9 (caspase recruitment domain family member 9)
- CD209 (CD209 molecule)
- CD6 (CD6 molecule)
- CDKL1 (cyclin dependent kinase like 1)
- CLCA2 (chloride channel accessory 2)
- COL6A1 (collagen type VI alpha 1 chain)
- COMP (cartilage oligomeric matrix protein)
- CYP3A4 (cytochrome P450 family 3 subfamily A member 4)
- CYSLTR1 (cysteinyl leukotriene receptor 1)
- DKKL1 (dickkopf like acrosomal protein 1)
- DRC3 (dynein regulatory complex subunit 3)
- DRC4 (dynein regulatory complex subunit 4)
- EFCAB11 (EF-hand calcium binding domain 11)
- FAM234B (family with sequence similarity 234 member B)
- FES (FES proto-oncogene, tyrosine kinase)
- FGFR1 (fibroblast growth factor receptor 1)
- FUBP1 (far upstream element binding protein 1)
- FUT6 (fucosyltransferase 6)
- GABBR2 (gamma-aminobutyric acid type B receptor subunit 2)
- GATM (glycine amidinotransferase)
- GRM8 (glutamate metabotropic receptor 8)
- GTPBP1 (GTP binding protein 1)
- GZMK (granzyme K)
- HCFC1 (host cell factor C1)
- IKZF1 (IKAROS family zinc finger 1)
- IL12RB1 (interleukin 12 receptor subunit beta 1)
- IRX4 (iroquois homeobox 4)
- KCNJ1 (potassium inwardly rectifying channel subfamily J member 1)
- KIF13A (kinesin family member 13A)
- KLHL22 (kelch like family member 22)
- KLHL23 (kelch like family member 23)
- LILRB3 (leukocyte immunoglobulin like receptor B3)
- LLGL1 (LLGL scribble cell polarity complex component 1)
- LMOD1 (leiomodin 1)
- LY9 (lymphocyte antigen 9)
- MAF (MAF bZIP transcription factor)
- MAN1C1 (mannosidase alpha class 1C member 1)
- MAPRE3 (microtubule associated protein RP/EB family member 3)
- MBNL1 (muscleblind like splicing regulator 1)
- MCF2 (MCF.2 cell line derived transforming sequence)
- MDM2 (MDM2 proto-oncogene)
- MGC2889 (uncharacterized protein MGC2889)
- MMP14 (matrix metallopeptidase 14)
- MNMIP1 (manchette microtubule inner protein 1)
- MYCNOS (MYCN opposite strand)
- NCR1 (natural cytotoxicity triggering receptor 1)
- NEUROD1 (neuronal differentiation 1)
- NEUROG2 (neurogenin 2)
- NPAS1 (neuronal PAS domain protein 1)
- NPR1 (natriuretic peptide receptor 1)
- NRP2 (neuropilin 2)
- OAS1 (2'-5'-oligoadenylate synthetase 1)
- OASL (2'-5'-oligoadenylate synthetase like)
- OR10C1 (olfactory receptor family 10 subfamily C member 1)
- PADI1 (peptidyl arginine deiminase 1)
- PBOV1 (prostate and breast cancer overexpressed 1)
- PHF7 (PHD finger protein 7)
- PKD2L2 (polycystin 2 like 2, transient receptor potential cation channel)
- PPP2R3B (protein phosphatase 2 regulatory subunit B''beta)
- PTGER1 (prostaglandin E receptor 1)
- PVALB (parvalbumin)
- PVR (PVR cell adhesion molecule)
- PXN (paxillin)
- RASAL1 (RAS protein activator like 1)
- RBM12B-AS1 (RBM12B antisense RNA 1)
- RGS12 (regulator of G protein signaling 12)
- RGS6 (regulator of G protein signaling 6)
- RUNX1 (RUNX family transcription factor 1)
- SLC10A1 (solute carrier family 10 member 1)
- SLC39A9 (solute carrier family 39 member 9)
- SLC6A20 (solute carrier family 6 member 20)
- SLC6A9 (solute carrier family 6 member 9)
- SLC7A10 (solute carrier family 7 member 10)
- SMG7-AS1 (SMG7 antisense RNA 1)
- SMPD2 (sphingomyelin phosphodiesterase 2)
- SNED1 (sushi, nidogen and EGF like domains 1)
- SPAG8 (sperm associated antigen 8)
- SRPX2 (sushi repeat containing protein X-linked 2)
- SSX1 (SSX family member 1)
- ST8SIA3 (ST8 alpha-N-acetyl-neuraminide alpha-2,8-sialyltransferase 3)
- THEMIS2 (thymocyte selection associated family member 2)
- TLX2 (T cell leukemia homeobox 2)
- TNFRSF9 (TNF receptor superfamily member 9)
- TP63 (tumor protein p63)
- UTP14A (UTP14A small subunit processome component)
- VCL (vinculin)
- XPNPEP1 (X-prolyl aminopeptidase 1)
- XYLB (xylulokinase)
- ZNF117 (zinc finger protein 117)
- ZNF223 (zinc finger protein 223)
- ZNF407 (zinc finger protein 407)
- ZNF440 (zinc finger protein 440)
- ZNF484 (zinc finger protein 484)
- ZNF93 (zinc finger protein 93)

Decreased expression (93):
- ACKR3 (atypical chemokine receptor 3)
- AMDHD2 (amidohydrolase domain containing 2)
- ARHGAP45 (Rho GTPase activating protein 45)
- ARL15 (ARF like GTPase 15)
- ATP10D (ATPase phospholipid transporting 10D (putative))
- B3GNT3 (UDP-GlcNAc:betaGal beta-1,3-N-acetylglucosaminyltransferase 3)
- B4GALT2 (beta-1,4-galactosyltransferase 2)
- BTBD8 (BTB domain containing 8)
- C1orf105 (chromosome 1 open reading frame 105)
- C9orf78 (chromosome 9 open reading frame 78)
- CAND2 (cullin associated and neddylation dissociated 2 (putative))
- CASZ1 (castor zinc finger 1)
- CDH7 (cadherin 7)
- CEMIP (cell migration inducing hyaluronidase 1)
- CEP112 (centrosomal protein 112)
- CGREF1 (cell growth regulator with EF-hand domain 1)
- CHRNB1 (cholinergic receptor nicotinic beta 1 subunit)
- CLCN5 (Cl-/H+ antiporter 5)
- CLDN14 (claudin 14)
- CLDN8 (claudin 8)
- COQ3 (coenzyme Q3, methyltransferase)
- CSGALNACT1 (chondroitin sulfate N-acetylgalactosaminyltransferase 1)
- CXCL2 (C-X-C motif chemokine ligand 2)
- CYP7B1 (cytochrome P450 family 7 subfamily B member 1)
- DDX6 (DEAD-box helicase 6)
- DENND1B (DENN domain containing 1B)
- DTX4 (deltex E3 ubiquitin ligase 4)
- FAM50B (family with sequence similarity 50 member B)
- FBXL7 (F-box and leucine rich repeat protein 7)
- GPALPP1 (GPALPP motifs containing 1)
- GPNMB (glycoprotein nmb)
- GPX2 (glutathione peroxidase 2)
- GUSBP3 (GUSB pseudogene 3)
- H1-4 (H1.4 linker histone, cluster member)
- H2AC18 (H2A clustered histone 18)
- HEATR3 (HEAT repeat containing 3)
- HIRA (histone cell cycle regulator)
- HMOX1 (heme oxygenase 1)
- HNRNPA3P1 (heterogeneous nuclear ribonucleoprotein A3 pseudogene 1)
- HOOK1 (hook microtubule tethering protein 1)
- IER3IP1 (immediate early response 3 interacting protein 1)
- IL17RA (interleukin 17 receptor A)
- ISL1 (ISL LIM homeobox 1)
- KDM8 (lysine demethylase 8 (putative))
- KIRREL1 (kirre like nephrin family adhesion molecule 1)
- LOC100286895 (cell division cycle 27 homolog pseudogene)
- LRFN3 (leucine rich repeat and fibronectin type III domain containing 3)
- LRRC37A3 (leucine rich repeat containing 37 member A3)
- LSM14B (LSM family member 14B)
- MCC (MCC regulator of Wnt signaling pathway)
- MOCS3 (molybdenum cofactor synthesis 3)
- MPP3 (MAGUK p55 scaffold protein 3)
- MRPL52 (mitochondrial ribosomal protein L52)
- MSRA (methionine sulfoxide reductase A)
- NBEA (neurobeachin)
- NFE2L3 (NFE2 like bZIP transcription factor 3)
- NFKBIL1 (NFKB inhibitor like 1)
- PAK3 (p21 (RAC1) activated kinase 3)
- PALMD (palmdelphin)
- PARM1 (prostate androgen-regulated mucin-like protein 1)
- PER3 (period circadian regulator 3)
- PLCD1 (phospholipase C delta 1)
- PMCH (pro-melanin concentrating hormone)
- POLL (DNA polymerase lambda)
- PPP1R9A (protein phosphatase 1 regulatory subunit 9A)
- PRR14L (proline rich 14 like)
- PRR4 (proline rich 4)
- QSER1 (glutamine and serine rich 1)
- RAI2 (retinoic acid induced 2)
- RAPGEF6 (Rap guanine nucleotide exchange factor 6)
- RGS19 (regulator of G protein signaling 19)
- RPL23AP32 (ribosomal protein L23a pseudogene 32)
- RUSC2 (RUN and SH3 domain containing 2)
- SEC61A2 (SEC61 translocon subunit alpha 2)
- SECISBP2 (SECIS binding protein 2)
- SERINC5 (serine incorporator 5)
- SKI (SKI proto-oncogene)
- SLC25A28 (solute carrier family 25 member 28)
- SLC3A1 (solute carrier family 3 member 1)
- SLITRK5 (SLIT and NTRK like family member 5)
- SMG1 (SMG1 nonsense mediated mRNA decay associated PI3K related kinase)
- TIMM50 (translocase of inner mitochondrial membrane 50)
- TM6SF1 (transmembrane 6 superfamily member 1)
- TMEM242 (transmembrane protein 242)
- TNFSF13 (TNF superfamily member 13)
- TRIM52 (tripartite motif containing 52)
- UBQLN4 (ubiquilin 4)
- USP6 (ubiquitin specific peptidase 6)
- VPS54 (VPS54 subunit of GARP complex)
- ZBTB39 (zinc finger and BTB domain containing 39)
- ZNF286A (zinc finger protein 286A)
- ZNF480 (zinc finger protein 480)
- ZNF652 (zinc finger protein 652)

Gene set: meglumine-6685
